Organism: Rattus norvegicus
Source: Enrichr library TG GATES 2020
Set type: genes differentially expressed in rat or human cells and tissues after a compound
Resource: https://toxico.nibiohn.go.jp/english/

Genes (54):
Abcb1a, Abtb3, Acly, Adgrv1, Akr7a3, Aldh1a1, Aldh1b1, Apoa4, App, C8h11orf65, Ca3, Cd14, Cyp26a1, Cyp3a23-3a1, Cyp4v3, Lbp, Ephx1, Fabp5, Fasn, Grtp1, Gsta3, Gstm3, Hgd, Hnrnpu, Hsd3b7,
Ipo11, LOC100912093, Lyz2, METTL7A1, Mme, Otub2, Parpbp, Pklr, Plekho1, Ratnp-3b, Rbm39, Rcan2, Rgs16, Scd, Serpina7, Slc6a6, Slco1a4, Spink1, Sppl2a, Thrsp, Tkfc, Tmem144, Trim59, Ugt2a1, Ugt2b1,
Ugt2b34l1, Xiap, Zdhhc2, Zfp207

Gene set: 3d GF
